Silenced gene: NR1D2
Species: Homo sapiens
Database: CM4AI KOLF21J CRISPRi Gene Perturbation Atlas, Harmonizome

Up-regulated genes (228):
IZUMO1, LGALS14, OR10A6, MIS12, PLEKHA5, HNF1B, PEAK3, CARNS1, KHDC1L, DNAH5, EAPP, TMEM229A, NOTCH2NLB, TMEM68, ABCC12, ZNF679, PROC, MUC22, LSR, SHOX2, MYL12A, RTL9, CRYBA1, WNT2, VSX1,
ESR1, ZIC4, SLC22A6, FUT6, TYMP, SPMIP5, ERV3-1-ZNF117, KLF2, SELPLG, XCL1, RGL2, AOC1, ZNF396, TTLL9, NDRG1, LRRC70, KRT20, PRRC2C, CALR3, LAMA5, TTC21A, OR52N2, NPSR1, C8orf48, AWAT1,
SPATA4, HRG, HES3, ALKAL2, EBNA1BP2, TBATA, CCDC152, G6PC1, SNAPIN, SCIN, ATP6V0D2, GPR62, TAS2R42, ITGB1BP2, APOBEC1, FGF17, FGFBP1, NXPH4, IFITM5, CISH, PRDM13, MEX3C, CYP4A22, BEX5, SLC6A20,
MCHR2, RNF227, MYBPC1, DONSON, MNX1, KCTD14, BMP8B, SH2D7, MITD1, SIGLEC11, NAT2, BOLL, POLR1E, CLCF1, KASH5, MBD4, PAPOLB, SUN3, TXNDC8, TMEM204, LHX5, ACYP1, KISS1, C20orf204, ATOH7,
AKR1C2, VCX3A, EDEM3, ORM2, MGST1, MYCT1, ASB9, PPFIA4, CKM, COA5, NYAP2, GRIN1, AKR7A3, FOXP2, LCN1, RAB41, SAMD15, HSPA1L, ALDH1A1, MEIG1, MIP, OLFM4, BORCS7, IQGAP1, ZCCHC12,
NBEA, H2BW1, CDR2L, NNMT, IQCE, CEACAM8, AQP8, HBA1, SERPINA11, SFTA2, STING1, CAPN9, RETREG3, ALDH2, CCDC159, FNDC11, DRC5, CSMD3, ASPA, RGPD4, EID1, HIF1A, EBI3, SLC52A1, FERMT2,
EPN3, GOLGA6B, TOE1, FRK, GNLY, MRPL36, DMTN, ASPG, AMN, CLDN5, CFAP45, PLGLB2, ATOH8, SETSIP, OR52H1, ACP4, SLC39A7, SLC4A1, CLEC4D, CD96, AMTN, GYPB, POU3F2, FAM180A, TNN,
ZC3H6, TCF23, CSNK2A3, SPATA22, DRD3, NLRP10, CD34, CBLN3, AFM, CBX8, BRD3, GPR179, FER1L6, AKIP1, RNF148, ANXA13, IRX1, CHCHD7, DCLK2, UROC1, TUBB8, DSG1, P2RY13, DQX1, RIIAD1,
REXO4, NTN5, TMC3, SLC39A4, BMP5, GBP5, MPO, PLCD4, FABP3, CYP27B1, PNMA6F, SLC30A10, CHRDL2, NAPA, IQGAP3, C2orf42, AKR7L, CREB3L3, MAGEB17, EGR2, STPG3, BCAT2, PTH1R, TRADD, CFH,
IFITM10, CSAG1, C16orf78
